Organism: Homo sapiens
Source: Harmonizome dataset Carcinogenome Chemical Perturbation Carcinogenicity Signatures
Set type: small molecule perturbation
Association: gene-small molecule perturbation associations by differential expression of gene following small molecule perturbation
Measurement: gene expression by L1000 assay

Increased expression (20):
STIMATE, ABCC5, ANO1, RPP38, GNAI1, MYLK, C2CD2, ST3GAL5, EGF, CBR3, CHN1, XPNPEP1, MOK, CXCL2, CIAO3, DCUN1D4, CLPX, TXNRD1, PFKL, PSMB8

Decreased expression (12):
- VAT1 (vesicle amine transport 1)
- SLC7A5 (solute carrier family 7 member 5)
- CDKN1B (cyclin dependent kinase inhibitor 1B)
- LDHD (lactate dehydrogenase D)
- KDM3A (lysine demethylase 3A)
- CAB39 (calcium binding protein 39)
- HMGCS1 (3-hydroxy-3-methylglutaryl-CoA synthase 1)
- ZNF274 (zinc finger protein 274)
- UGDH (UDP-glucose 6-dehydrogenase)
- ATP6V1D (ATPase H+ transporting V1 subunit D)
- COG7 (component of oligomeric golgi complex 7)
- ZMAT4 (zinc finger matrin-type 4)

Set: CRCGN014_HEPG2_24H:P13
1-amino-2,4-dibromoanthraquinone 25.0 um perturbation at 24 h in HEPG2 (Carcinogenome)
